Organism: Homo sapiens
Source: Enrichr library LINCS L1000 Chem Pert Consensus Sigs
Set type: genes differentially expressed after treatment with a drug or compound
Resource: https://maayanlab.cloud/sigcom-lincs/#/Download

Up-regulated or higher (245):
AADAC, ABCB6, ABCC3, ABCC4, ABHD6, ACOX2, ACSL1, ADGRG2, ADIRF, AGTR1, AIDA, AK4, AKR1C3, AKT1, ALDH1A1, ALDOB, ALOX15B, ALOX5, ANP32B, ANPEP, AOX1, APLP2, APOA1, APOB, APOH,
APOM, AQP3, ASAP1, ASPH, ASS1, AZGP1, BCL2L13, CASK, CCDC90B, CCDC92, CCL13, CCL18, CCL19, CCNB2, CD209, CENPU, CFB, CHN1, CHN2, CHRDL1, CKS2, CNIH4, COPS5, COQ8A, COX5B,
CPVL, CRAT, CRYAB, CSRP2, CST3, CTBP2, CYBB, DEFA5, DEFA6, DKK1, DPEP1, DPT, E2F2, ECM1, ECT2, EED, ENPEP, EPB41L3, EPHX1, F12, FABP1, FABP3, FADS1, FADS2, FAXDC2,
FBXL5, FCGRT, FGF13, FHL1, FILIP1L, FOXN3, GABARAPL1, GABRE, GBA3, GDF15, GGH, GIMAP4, GLB1L2, GMPR, GNA11, GNAS, GNG11, GPRC5B, GPSM2, GPX1, GPX3, GRB7, GRIA2, GTF3A, HDHD5,
HMGCS2, HOXC6, HOXD1, HOXD3, HPN, IFIT1, IFRD2, IGFBP5, IKZF1, IL13RA1, IL17RB, IL6R, IRS2, ISCA1, KLF11, KLF2, KLHDC2, L1TD1, LDLRAD4, LOXL1, LY6E, MAFB, MERTK, MFAP3L, MGAM,
MGLL, MME, MRPL57, MS4A4A, NAPA, NCAPD3, NCK1, NECTIN3, NEO1, NETO2, NKX2-2, NMI, NNMT, NPTX2, NPY1R, NR2F6, NSL1, NT5E, NTS, NUP85, OAS1, OLFM1, PATZ1, PBLD, PCCA,
PCK1, PCP4, PDGFC, PDZK1, PDZK1IP1, PEPD, PGAP3, PICALM, PID1, PIGG, PIP4K2B, PLA1A, PLN, PLOD2, PNMA1, POLE3, POLR2I, PPP1R1A, PRDX2, PRUNE2, PSAT1, PTGIS, PTPN3, RAI2, RAMP1,
RASA4, RBKS, RBM34, RDH11, REG1A, REG3A, RNF130, RNH1, RPS4Y1, RRAGD, RTN1, RTN3, S100A10, SCD, SCGB2A2, SEMA5A, SERPINA1, SFXN3, SGCB, SIGLEC1, SLC16A1, SLC17A3, SLC1A1, SLC27A2, SLC35F2,
SLC3A1, SLC67A1, SLC7A8, SLCO2B1, SMAD1, SMC1A, SOX11, ST6GAL1, STK32B, STT3A, STXBP1, TBL1XR1, TCN2, TEX30, TGFA, THAP11, THAP7, TIMM9, TKT, TLR2, TLR4, TMEM176A, TMEM176B, TMX4, TNC,
TNFRSF21, TNFSF10, TP53, TP53BP2, TPSAB1, TPSB2, TRIB2, TRIM14, TSPAN7, TTN, TUBGCP3, TXN, TXNIP, UBB, VTN, YBX1, ZBTB18, ZFAND6, ZMYM2, ZNF586

Down-regulated or lower (248):
KLF6, RBP1, MAGEA6, MAGEA1, TPO, ARMCX2, TCF21, ATF3, IFT57, ERBB4, TP53I3, SON, RAB11FIP1, SELPLG, CLEC11A, CREB3L2, RNF144A, SFRP1, KIT, GPR37, SSX1, MUC1, NKX2-1, MATN2, PEG3,
MAGEA3, BCL3, PROM1, CAPZB, RGS16, ITGB7, SLC5A6, CYP1A1, CEP290, DDOST, TRAPPC6A, ACKR3, CDC42SE1, MAGED2, ZFP36, PRG2, SLC14A1, UPK1B, MEIS2, ARL4C, CRLF1, CCN2, DAPK1, NEDD9, TNFAIP3,
NBPF10, SCG5, CBLB, GBP1, COL3A1, ISLR, POU2AF1, KRT15, CXCL8, USP48, SEC24D, STUB1, MTUS1, WSB1, HACD3, KRT17, TGFB1, RAB33A, GLI2, EFHC1, ELAVL1, LGALS1, GPATCH8, LPXN, SERPINB9,
THBD, ALOX5AP, MFAP2, SERPINB2, MYCL, WASL, PGGHG, LTB, SIX1, CLDN4, CYBA, SOX9, PLCXD1, TMEM50B, KAZN, AHCYL2, F3, EZR, UCP2, MYOF, DAAM1, PLP1, MECOM, CADM1, EIF4G1,
STX1A, GNPTAB, DHRS2, EDN3, RGS1, HEY1, EFNB3, NDNF, NOS3, TCIRG1, EDNRA, DHRS3, LAMP5, PRKAR2B, HK2, TACSTD2, GALNT1, TSPAN13, AKR7A3, CYTL1, PALLD, PTCH1, SFRP4, PLK1, PERP,
AGR2, CD164, ERO1A, ABCA8, RFTN1, MAGEA12, GEM, NLRP2, NNAT, RUNX3, LPCAT1, DNM1L, GJA1, CCN1, PRF1, RLF, LCP1, GABRP, CXCL1, CRELD2, JCHAIN, PXDN, GOLGA8H, SERPINB3, MUC4,
FOXC1, GRAMD2B, ACTA2, COL1A2, RND1, SLPI, IFNAR1, CSTA, ASCL1, XPNPEP1, ARHGEF28, GPRC5A, AUTS2, MLPH, ENC1, LTF, PMP22, MPZL2, S100A9, HOPX, LIMA1, PEG10, NID2, CRIP1, LUM,
TTC3, AKR7A2, RAC2, NNT, ARHGDIB, NR2F2, PRKX, SOSTDC1, ANXA3, SIK1, NHERF1, SRGN, KRT7, PGK1, RSU1, ANXA6, FOXL2, KIAA0753, WWTR1, BMP2, FABP5, CXCL3, CORO1A, BCAT2, COL4A5,
KRT19, S100A8, EFHD1, KRT13, IRF6, FCGBP, GSTP1, IL2RG, HSPG2, PLAC8, ANO1, HCLS1, SPATA20, LMO4, LCN2, MPDZ, RHOBTB3, RHOF, DCN, FNDC3B, COL1A1, VAMP8, MNAT1, MDFIC, DLD,
BAALC, SUPV3L1, SMYD3, SHB, AMIGO2, OSR2, UBQLN2, ADA, POLG2, ICAM1, HS2ST1, MMP7, PIM1, GPM6B, FOXG1, SOBP, NXT2, MMP11, OLFML2A, CCL5, CDC42, NREP, RAB31

Gene set: Atractyloside
